CPC006 THP1 6H-16-hydroxytriptolide-0.08
Homo sapiens, Enrichr library LINCS L1000 Chem Pert

Set type: genes differentially expressed after treatment with a drug or compound
Resource: https://clue.io/

Up-regulated or higher (118):
- GMDS (GDP-mannose 4,6-dehydratase)
- ITGA8 (integrin subunit alpha 8)
- NOLC1 (nucleolar and coiled-body phosphoprotein 1)
- PUS7L (pseudouridine synthase 7 like)
- CDY1 (chromodomain Y-linked 1)
- BBIP1 (BBSome interacting protein 1)
- ULK2 (unc-51 like autophagy activating kinase 2)
- DYRK2 (dual specificity tyrosine phosphorylation regulated kinase 2)
- DTX2 (deltex E3 ubiquitin ligase 2)
- FGA (fibrinogen alpha chain)
- ADAP1 (ArfGAP with dual PH domains 1)
- RETREG2 (reticulophagy regulator family member 2)
- TAF6 (TATA-box binding protein associated factor 6)
- P4HA2 (prolyl 4-hydroxylase subunit alpha 2)
- LAIR2 (leukocyte associated immunoglobulin like receptor 2)
- IGHM (immunoglobulin heavy constant mu)
- VHL (von Hippel-Lindau tumor suppressor)
- ISG20L2 (interferon stimulated exonuclease gene 20 like 2)
- AFF1 (ALF transcription elongation factor 1)
- CEND1 (cell cycle exit and neuronal differentiation 1)
- EPS8L1 (EPS8 signaling adaptor L1)
- CALHM2 (calcium homeostasis modulator family member 2)
- ALOX5AP (arachidonate 5-lipoxygenase activating protein)
- BRD3OS (BRD3 opposite strand)
- CREM (cAMP responsive element modulator)
- KIF22 (kinesin family member 22)
- TGM3 (transglutaminase 3)
- NPAS2 (neuronal PAS domain protein 2)
- SOS2 (SOS Ras/Rho guanine nucleotide exchange factor 2)
- SEC63 (SEC63 protein translocation regulator)
- H2AZ1 (H2A.Z variant histone 1)
- IGKC (immunoglobulin kappa constant)
- DCAF6 (DDB1 and CUL4 associated factor 6)
- ZNRF4 (zinc and ring finger 4)
- RASA1 (RAS p21 protein activator 1)
- DNMT1 (DNA methyltransferase 1)
- MTMR7 (myotubularin related protein 7)
- GJD2 (gap junction protein delta 2)
- AGER (advanced glycosylation end-product specific receptor)
- ZRSR2 (zinc finger CCCH-type, RNA binding motif and serine/arginine rich 2)
- ANKRD34C (ankyrin repeat domain 34C)
- MAP2K2 (mitogen-activated protein kinase kinase 2)
- BABAM2 (BRISC and BRCA1 A complex member 2)
- ZZEF1 (zinc finger ZZ-type and EF-hand domain containing 1)
- STUM (stum, mechanosensory transduction mediator homolog)
- IDH3A (isocitrate dehydrogenase (NAD(+)) 3 catalytic subunit alpha)
- HAB1
- TIMM22 (translocase of inner mitochondrial membrane 22)
- IFNGR1 (interferon gamma receptor 1)
- AQP4 (aquaporin 4)
- ZKSCAN4 (zinc finger with KRAB and SCAN domains 4)
- KCNA2 (potassium voltage-gated channel subfamily A member 2)
- SYNE2 (spectrin repeat containing nuclear envelope protein 2)
- TXNRD1 (thioredoxin reductase 1)
- TAF4 (TATA-box binding protein associated factor 4)
- ENSA (endosulfine alpha)
- CFLAR (CASP8 and FADD like apoptosis regulator)
- DYRK3 (dual specificity tyrosine phosphorylation regulated kinase 3)
- BTBD7 (BTB domain containing 7)
- JMJD7 (jumonji domain containing 7)
- HUS1 (HUS1 checkpoint clamp component)
- MPZL1 (myelin protein zero like 1)
- ALMS1 (ALMS1 centrosome and basal body associated protein)
- TEAD3 (TEA domain transcription factor 3)
- SFRP1 (secreted frizzled related protein 1)
- MIA2 (MIA SH3 domain ER export factor 2)
- COMMD8 (COMM domain containing 8)
- ATXN1 (ataxin 1)
- DPT (dermatopontin)
- ZNF84 (zinc finger protein 84)
- NCR3 (natural cytotoxicity triggering receptor 3)
- ZNF93 (zinc finger protein 93)
- PHKA1 (phosphorylase kinase regulatory subunit alpha 1)
- NFIB (nuclear factor I B)
- HTR5A (5-hydroxytryptamine receptor 5A)
- FASTKD5 (FASTK mitochondrial RNA regulator 5)
- ZNF839 (zinc finger protein 839)
- GATA2 (GATA binding protein 2)
- ALDH1A3 (aldehyde dehydrogenase 1 family member A3)
- CCL17 (C-C motif chemokine ligand 17)
- ODR4 (odr-4 GPCR localization factor homolog)
- IDH3G (isocitrate dehydrogenase (NAD(+)) 3 non-catalytic subunit gamma)
- ELK4 (ETS transcription factor ELK4)
- EIF4G2 (eukaryotic translation initiation factor 4 gamma 2)
- ZZZ3 (zinc finger ZZ-type containing 3)
- EHD3 (EH domain containing 3)
- ZNF362 (zinc finger protein 362)
- ATP2B1 (ATPase plasma membrane Ca2+ transporting 1)
- CHMP7 (charged multivesicular body protein 7)
- NOX1 (NADPH oxidase 1)
- IFT74 (intraflagellar transport 74)
- ALPG (alkaline phosphatase, germ cell)
- IGSF3 (immunoglobulin superfamily member 3)
- OCEL1 (occludin/ELL domain containing 1)
- C1QA (complement C1q A chain)
- KLHL22 (kelch like family member 22)
- ALG12 (ALG12 alpha-1,6-mannosyltransferase)
- APOBEC3A (apolipoprotein B mRNA editing enzyme catalytic subunit 3A)
- ADCY9 (adenylate cyclase 9)
- KDM6A (lysine demethylase 6A)
- WFDC8 (WAP four-disulfide core domain 8)
- ATN1 (atrophin 1)
- TCF12 (transcription factor 12)
- CNOT7 (CCR4-NOT transcription complex subunit 7)
- PTMA (prothymosin alpha)
- HUNK (hormonally up-regulated Neu-associated kinase)
- PIP4K2A (phosphatidylinositol-5-phosphate 4-kinase type 2 alpha)
- IDUA (alpha-L-iduronidase)
- ANKRD26 (ankyrin repeat domain 26)
- CLU (clusterin)
- PPFIBP2 (PPFIB scaffold protein 2)
- CCND2 (cyclin D2)
- TBC1D1 (TBC1 domain family member 1)
- KDELR2 (KDEL endoplasmic reticulum protein retention receptor 2)
- EXT1 (exostosin glycosyltransferase 1)
- FAM53B (family with sequence similarity 53 member B)
- CRY2 (cryptochrome circadian regulator 2)
- BCL7C (BAF chromatin remodeling complex subunit BCL7C)

Down-regulated or lower (117):
ETHE1, IFNA2, CYLD, PTPRK, CTF1, DMTF1, MATR3, GPATCH8, CALU, ADH5, HLA-C, IL13RA1, AP3S2, BMP7, ANP32A, KRT10, CEP83, DSN1, CORIN, ACO1, KHDC4, RPN1, CSH1, ICAM3, ARHGAP25,
TSR3, ATP2C1, TMCO1, SMNDC1, CSNK2A1, LRRC15, ZNF586, CYP3A43, GNAT1, CYFIP2, EDNRB, NOSIP, NUP153, GATA3, GOSR2, AQP1, SQOR, XPNPEP1, BTG3, EED, EPB41L2, NRAS, CYTH1, ABCA1, EML3,
CAT, ATP8B4, ARTN, GHRHR, DDIT4, ALMS1, EIF1AX, STAT5B, KRT8P12, CNDP2, SLF2, ARL6IP4, COL6A2, HADHB, AGFG1, GUCA1A, CELSR1, PTH, HROB, MNAT1, ARID5B, JADE2, MYL9, CHD4, KLHL21,
MAPKAPK2, ERBB3, CHI3L1, CISD1, PPAT, ACTR2, CENPC, ITFG2, CSRP1, GCAT, NUSAP1, DAXX, PPP2R5B, HCG4B, CASP6, ZNF287, RECK, LHX1, CASP3, DTX3, ASB1, AKR1C1, ACAP1, RNH1, ERVMER34-1,
CABIN1, NOTCH1, AGAP2, FKBP4, CDC42EP2, HFE, ARSD, ZNF451, GHRH, GNA11, GLP2R, BCR, FGFR1, JMJD6, ACKR1, EIF4E2, WASHC5
